Organism: Homo sapiens
Source: Enrichr library TF-LOF Expression from GEO
Set type: genes differentially expressed after knockdown, knockout, mutation or overexpression of the named gene
Resource: http://www.ncbi.nlm.nih.gov/geo/

Up-regulated or higher (143):
1564620_AT, 234848_AT, 237424_AT, 239779_AT, 242452_AT, 242720_AT, 244792_AT, AA535917, AA668782, AA700768, AA778674, ADAMTS18, ADAMTSL1, ADAMTSL5, ADH6, AFP, AI146467, AI184127, AI218142, AI261357, AI379784, AI459261, AI821602, AI956139, AK022137,
AK022165, AK022424, AK093203, AKAP12, AL157439, AL832163, ALB, APBB2, APOA2, ARG1, ARL15, AU144328, AU155297, AW204607, BAIAP2-DT, BC008613, BC030799, BC031325, BC036686, BC039510, BC042044, BC042969, BCAS1, BHLHE22, BM980244,
CADM3, CCDC85A, CELF5, CFAP206, CFAP91, CHI3L1, CLEC10A, CLEC4D, COL4A5, CPS1, CTBP1-DT, CXCR2, CYP11B1, CYP2C8, DENND1B, DISP3, DNAH1, DYRK1A, ERBB3, ESRG, EVX1, FAABTP, FAM182A, FOXJ2, GLYR1,
GPM6B, H2AC14, H2BC5, HCRTR2, HLA-F-AS1, HSD17B12, IFNA6, INTS4, ISYNA1, KCNJ1, KCNK10, KIF1C, LARGE1, LILRA2, LINC00052, LOC100506979, MCAM, MDS2, MIB2, MYH11, NAALADL2, NAPB, NMRAL1, NOL7, NUDT16,
NUP88, OPRM1, PCAT4, PCDHB4, PHLPP1, PNPLA2, POSTN, PPP1R3B, PSG1, RAB11FIP4, RGS22, RIF1, RNF175, SAMSN1, SEMA3D, SEPTIN2, SH3BP2, SHISA9, SIRPA, SIRPB1, SLC26A11, SLC49A3, SLC5A7, SLF2, SNORA65,
SPECC1L, STAMBP, TAT, TESK2, TM9SF3, TMC6, TMEM108, TMEM26, TMEM51-AS1, TRPV2, TWIST2, UNC13C, VASH2, W96237, WDR1, WDTC1, XPO1, ZSWIM8

Down-regulated or lower (88):
AA088446, AA416756, ACBD6, AF085949, AF086093, AF161340, AF342767, AI025792, AJ012498, AK000847, AK024568, AK025054, AK056419, ARHGAP22, ATP2C2, ATP5MC3, AU143882, AU145279, BC034308, BG400570, BG772703, C14ORF56, CCDC61, CEP120, CHST9,
CIBAR1, DDX3Y, DKC1, DUSP9, EGLN2, ENOPH1, FAAP20, FAHD2A, FBXO2, FBXO30, FLVCR1, GART, GINS3, GKAP1, HELB, HLA-DOB, HNRNPD, HPS4, HTRA2, IL21R, INPP1, KRTAP19-1, LAG3, LATS1, LILRB5,
LINC00923, LOC100133862, LOC100287911, LOC283112, LRP11, MDM2, METTL5, MIER3, MINDY2, MRM1, MTTP, N27112, NOX1, OXGR1, PDE4DIP, PECR, PHETA1, PLA2G1B, RAPGEF5, RGR, SEPTIN7, SF3B5, SFSWAP, SHLD1, SIM1,
SNRNP27, SPATS2, SPRYD3, STAM2, TACC2, TBC1D24, TECTA, TERF2, TIAM1, UTP3, VWA8, WDR55, WDR73

Set: tp63 16885358 squamous epithelia lof human gpl570 gds2088
Study: GDS2088
